# GSK189254A

Organism: Homo sapiens
Source: Enrichr library Proteomics Drug Atlas 2023
Set type: proteins whose abundance changes after treatment with a compound
Resource: https://www.nature.com/articles/s41587-022-01539-0

Up-regulated or higher (147):
TTYH3 SLC38A1 MRAS GID8 GTF2A2 MSMO1 HYKK ABCD1 IFITM3 ISL2 BCL2L1 SLC35B1 TSC22D4 ANKRD12 CNEP1R1 ZNF444 SZT2 CFAP410 RASSF3 COQ9 FMNL3 TNFRSF12A SEMA3B LYRM7 RUSC2
WDR90 PRKCE COMMD5 FN1 CLN3 TDRD9 BMP1 PAG1 COL17A1 LYST CRPPA MID1IP1 ATP9B GPRC5B PTK6 ILRUN NENF RAB8B ZNF319 SENP8 PROS1 FJX1 LRRC46 PPP6C INO80B
BLOC1S4 REEP3 TTC9 ALG13 ACSL6 KDELR3 MAP3K3 SOCS2 CEP70 CDK10 IL10RB RBL2 ATE1 ZBED6 CDC42SE2 ZNF839 MICOS10 TMEM242 RNF19B MTMR8 NMRAL1 PAFAH1B2 FARP2 CDC42EP2 B4GALNT1
RBM20 TMEM263 LAMA3 ZCRB1 DEPDC7 UBL7 MFSD8 NDUFAB1 ADAM22 SON ACTL8 PTPRD SLC12A4 FAM86B2 GPANK1 TMEM39B SYNE4 DDT FTL RMDN2 ADCK1 PRG4 FBXL15 CD63 PLCB4
PMF1 KCNAB2 ZFP36L2 RBM48 ZNF14 HSPA8 ALOXE3 AASDH LMF1 MEF2A CALU HSBP1 APOB SAMD8 APLF PRIMPOL SCARB2 SLC23A2 ERICH5 SPEG NMNAT3 RNF145 TREX1 NUCKS1 BAIAP2
TRIM68 YBX3 TAPT1 CHRD PEX12 VPS54 RBMS1 PKHD1 UHMK1 REEP1 VIM HPS1 FAM135A SGCE USP20 CKS1B TRIB3 PDGFRL IFFO2 TAF10 ZBTB17 PLEKHA4

Down-regulated or lower (144):
B4GALT4, TMBIM6, OPHN1, TRIM39, IFT70A, CCDC28A, MBNL2, TSLIG3C, TVP23C, ANKLE1, GLT8D1, ARHGEF35, ITFG2, GREB1, BRD8, BRMS1L, TTN, MED29, PCDHGA10, TUBB4A, MRFAP1, MAFK, NPHP3, COL7A1, MPV17,
GJC1, PTPDC1, ZG16B, KMT2B, ESYT2, B2M, PLEKHG6, SH3RF2, CERCAM, TUB, SNX19, NPDC1, LMLN, ITGB1, RNASE4, MAST1, KIAA0232, CCDC57, RHBDF1, TEN1, SPATA33, POF1B, SDCCAG8, PPP1R26, SYNPO,
MYL3, FOXM1, RWDD2A, HIPK3, PLEKHA3, ZNF776, TTLL4, CLCN6, ZFP90, RPP25, FAM3A, F8, MYPOP, TENT5A, SBSN, RNF4, PHLDB3, ADAMTS7, MIMS2, MAN2A2, MEST, MKS1, ABHD14A, FAM110C, MCM9,
RAD51D, TTC7A, OSER1, IFIT3, TNFAIP1, ZNF669, TM7SF2, KIF21B, RARG, COL1A1, LSM11, KCNN4, FBXL14, PIGH, ZC3H14, ATP23, CCDC110, S100PBP, IFT52, BORA, FXN, SH2B2, NR4A1, RUBCN, CCDC150,
PPM1H, SGSH, DONSON, USP27X, CHST3, DYRK2, PLAUR, MYO18B, CASP10, MIB2, TTC3, MYRF, FASTK, TXNDC16, SELENOI, BFAR, ODF2L, TIGD5, ANK2, COL2A1, WDR5B, PIP, ICAM1, IFI30, SOX13,
LCORL, HERC3, FCHO1, OLFM2, BLOC1S2, TOR3A, RGPD2, TRIM29, TRIM9, IRX4, SOX6, PCNX1, AMPD1, DCLK2, IRAK2, ZNF92, SLC25A14, SLC43A2, ZNF623
